CPC014 MCF7 6H-ho-013-10.0
Homo sapiens, Enrichr library LINCS L1000 Chem Pert

Set type: genes differentially expressed after treatment with a drug or compound
Resource: https://clue.io/

Up-regulated or higher (2):
- OXCT1 (3-oxoacid CoA-transferase 1)
- PMAIP1 (phorbol-12-myristate-13-acetate-induced protein 1)

Down-regulated or lower (4):
- GRB10 (growth factor receptor bound protein 10)
- ZNF93 (zinc finger protein 93)
- CRYGC (crystallin gamma C)
- ZRSR2 (zinc finger CCCH-type, RNA binding motif and serine/arginine rich 2)
